Organism: Homo sapiens
Source: Harmonizome dataset LINCS L1000 CMAP CRISPR Knockout Consensus Signatures
Set type: gene perturbation
Association: gene-gene associations by differential expression of gene A following perturbation of gene B
Measurement: gene expression by L1000 assay

Increased expression (250):
HSPB1, AQP3, XIC, DNAJA3, IFI27, NFATC3, FGF13, CLCA2, KRT14, POU2AF1, C1S, SERPINB5, FKBP11, KRT6A, CXCL13, IRS2, LTF, S100A7, FXYD3, CEACAM6, PTCH1, SCGB2A2, MKNK2, TARP, S100P,
SPRR1B, KRT17, SEC62, IGFBP2, SLC4A1, ABLIM1, PKD1P1, LYPD3, IL32, MT1X, PI3, MMP9, SYNE2, DAXX, HSPB8, JCHAIN, IKBKE, CXCL12, MT1G, HMGCS1, LRIG1, RFTN1, CA2, TCTA, TRIM22,
KRT15, SEC14L1, HSPH1, AMMECR1, HMGCS2, KRT6B, TRIM29, ARG1, NEAT1, ITGA6, MARF1, POF1B, TBX3, DST, ISG20, HECA, DSG3, PRDX2, DRAM1, LAMP3, AMACR, NPIPA1, SPRR2B, PTPRZ1, PDZK1IP1,
LEF1, MT1H, GNAS, C1R, PRAME, RHCG, KRT5, GAL, LY6D, RASA4, CAPN3, SLC6A8, TCF7, SH3YL1, PAX5, RAD23B, AHSP, TP63, ELAPOR1, MS4A1, STX16, CLCN3, LONP2, PACSIN2, TFF3,
SERPINB4, ELANE, ALCAM, S100A14, SOX4, TUBB2A, MT1HL1, MT2A, ALDH5A1, HSP90AA1, CEACAM5, HIRA, PPL, WDTC1, CD27, PLEKHA1, ELF5, HMBOX1, CCL19, CDIPT, TFF1, SELENBP1, UBE2J1, GRIA2, ZNF638,
TSC22D1, BMP2, RABEP2, PRSS21, MAP4K4, MX1, GALNT7, SETD5, BEX3, AKAP12, CSRP2, RELB, KLF5, ALAS2, LYST, ZNF750, ISG15, FBXW7, MICAL3, UPF3B, MXI1, SLC26A3, NUDT9, MT1E, LAMP1,
SLC16A1, RRAGD, CHN1, SLC6A15, MARCHF3, S100A12, ECM1, SIAH2, STOM, TLE4, MAPKAPK2, F12, IFITM1, RET, FOXO1, ABCA12, TMEM176B, QPCT, GPM6B, DSG1, PKP1, TMED9, PDAP1, TARBP1, GANAB,
EIF5B, CALML5, CRYBG1, ACSL1, GSPT1, ERGIC2, MTUS1, PDXDC1, STAT1, SMPDL3A, NFAT5, LSM5, IRF6, NES, CDKN1A, SGK1, SLC2A5, MACF1, NFIB, GZMA, KLHL24, RND3, MAGEA12, SPRR1A, TPP1,
PCMTD2, KRT1, CH25H, WNT5A, GABARAPL1, EIF2S3, AQP1, CD81, KRT16, MAGEA3, ACSL6, PEBP1, LRP4, SFRP1, PGAP3, CACNA1D, DNAJC7, CXCL6, RAB13, RNF187, SPG7, NEBL, RUNX3, TNPO3, TAPBP,
MAGEA1, UBE2H, PDLIM2, TGM2, XPO7, S100A8, TAP1, COL7A1, MPHOSPH8, CYP4F3, LAMA3, FCGR3B, RETREG3, AKAP9, SERPINB3, GREM1, ITK, SORBS2, CDK14, TMT1A, BCL2L13, CX3CL1, TAF1D, ABAT, PSPC1

Decreased expression (249):
RPS4Y1, ADO, COMP, TIMM22, AHR, KRT19, RPA3, EVI2A, BMP4, AKR1C3, THBS1, CDCA4, FST, VTCN1, ELN, BAD, GAS1, CPVL, POLR2D, CILP, GPX3, SPRY1, AFP, TMEM14B, KDM5D,
SAMSN1, IGFBP1, PTGIS, NXT1, ASRGL1, PAK1IP1, EIF1AY, ICAM2, CDKN2C, MYRF, SFRP4, SIVA1, SELENOF, STEAP1, DAPK1, MUC16, ENC1, LPAR1, AMIGO2, SNRPG, ACSL4, ANXA4, PEX2, CD48, PLLP,
LAMP5, COMMD8, GSTM3, DACT1, GPN3, ITGAE, SH3TC1, G0S2, CD300A, HPGDS, ENPP1, CDKN3, SSBP2, LAPTM4B, LGALS13, AURKB, CTSZ, LYPLA1, SPA17, EGR2, TPM4, PIMREG, ITM2A, CLGN, LACTB2,
SPON1, DPYSL2, TMEM165, PCP4, COL9A2, ASGR2, NINJ2, SLC25A14, PECR, SCG5, LRRC15, SNRPB, TMEM126B, NSL1, RBM3, WFDC2, CD86, NPM3, PRELP, MRTO4, ATF1, PDGFC, CNPY3, PEG3, TM4SF1,
POLE2, TRAPPC4, CP, ELOC, MS4A6A, CDK1, CGRRF1, NQO1, TEX30, POLR2G, KYNU, AKR1C2, SKP1, LGR4, GCHFR, HOXB2, METTL18, ARMCX1, MKKS, LTBP1, LY86, ITGB3BP, SAC3D1, C1QBP, ARMCX6,
SMYD3, GPR183, ID1, ST18, ZNF415, SIX1, TIMM10, ADGRG2, RPL23AP7, LST1, NTAQ1, MED7, LSM1, PCNX4, GTPBP8, LSM2, FAM30A, MRPL48, CLEC7A, NREP, BIRC5, DCTN3, IRX5, QKI, DOK5,
PPP1CA, DLK1, FTH1, FBLN1, SRC, NKAPD1, EVI5, CD1E, CRYBG3, TMEM14A, MRPL22, CRIPT, NME7, KCTD14, RTN3, LSM6, MED28, RRAGA, IQGAP2, ALDH2, STOML2, PPP1R1A, PSPH, SAR1B, AZI2,
MDFIC, ZFPM2, GOLT1B, CD1D, NID2, THYN1, TBXAS1, PRDX4, CEL, KLF10, SNX7, CA9, DPYD, GRK2, SGCE, HEBP2, H2AZ2, APOBEC3G, RNF139, PROM1, HNMT, NIPSNAP2, COL11A1, CIDEC, EYA2,
SGMS1, VANGL1, CPB1, IL1RAP, TFF2, VCAN, TMEM168, SYNDIG1, SLC30A5, SDHAF1, ABCD3, INHBB, ARID4A, HAS2, TREM2, SLC7A7, TLN1, HMGN4, PPT1, COPS4, NR0B1, TLR7, FXYD2, MLLT3, IFT52,
ASPH, RABIF, MEIS1, MRPS10, COLEC12, IL1R1, CRYZ, MCTP1, IL10RB, THAP1, MRPL13, ZSCAN18, EEF1E1, RP2, AP1S2, CPE, PDGFRA, LOX, BCAT2, CFH, TPSAB1, SKIC8, POLB, SRSF3

Gene list: HSPA1B
heat shock 70kDa protein 1B. This intronless gene encodes a 70kDa heat shock protein which is a member of the heat shock protein 70 family. In conjuction with other heat shock proteins, this protein stabilizes existing proteins against aggregation and mediates the folding of newly translated proteins in the cytosol and in organelles. It is also involved in the ubiquitin-proteasome pathway through interaction with the AU-rich element RNA-binding protein 1. The gene is located in the major histocompatibility complex class III region, in a cluster with two closely related genes which encode similar proteins. [provided by RefSeq, Jul 2008] (NCBI Entrez Gene Database, 3304)
Link: https://ncbi.nlm.nih.gov/gene/3304
